Organism: Homo sapiens
Source: Enrichr library Sciplex Drug Perturbation Signatures 2025
Set type: genes differentially expressed after treatment with a drug or compound
Resource: https://jaspar.elixir.no/

Up-regulated or higher (499):
ABCC3, ABLIM1, ACBD3, ACTR2, ACYP2, ADGRA3, ADGRG6, ADIPOR2, AGPAT3, AGR2, AHNAK, AKAP13, AMBRA1, AMIGO2, ANAPC5, ANK3, ANKRD11, ANKRD36C, AP1B1, AP1G1, AP4S1, APP, APRT, ARFGEF3, ARHGDIA,
ARRB1, ARSG, ARTN, ATF7IP2, ATP2B4, ATP6V1G1, ATRNL1, ATXN7, BABAM2, BAZ2B, BCAP31, BCAS2, BCAS3, BICRAL, BIRC6, BLTP2, BMP7, BPTF, BRI3BP, CABLES1, CADM1, CALM2, CALR, CALU, CAP1,
CASK, CBX5, CCDC57, CCM2, CCND1, CCND3, CCT4, CDC42BPB, CDR2, CEACAM6, CEBPZ, CERCAM, CERS6, CFAP97D1, CFLAR, CHD9, CHML, CLASP2, CLDN3, CLDN4, CLNS1A, CLPTM1, CMBL, CMIP, CMSS1,
CNBP, CNTRL, COIL, COL18A1, COL4A5, COL5A1, COPG2, COX15, COX7A2, CPA6, CRABP2, CREB3L2, CRYBG1, CS, CSNK2A2, CSPP1, CTSD, CUEDC1, CYRIB, DAZAP1, DCP2, DDAH1, DDX18, DEK, DENND1A,
DENR, DHCR24, DIDO1, DLG1, DLG5, DMWD, DNAJC13, DNM1, DNM2, DOCK4, DOCK5, DSCAM, DSPP, DST, DSTYK, DYNLL2, EEF1A2, EEF2, EFNA5, EHBP1, EHMT1, EIF2AK2, ELAPOR1, EMP2, ENOX2,
EP400, EPB41L5, EPHA4, ERC2, ERCC6L2, EZH2, FAAH2, FAF1, FAF2, FAM120A, FAM168A, FANCD2, FANCI, FAXDC2, FBXL17, FBXL20, FBXO22, FBXO9, FDPS, FEM1B, FGF13, FKBP5, FLII, FLNA, FNDC3B,
FOXM1, FOXN3, FOXO3, FOXP1, FXR1, G3BP1, GAB2, GABPB2, GAPDH, GATAD2A, GLO1, GLRA3, GMDS, GMPS, GNB1, GOLGB1, GPHN, GREB1, GTF2IRD1, GTF3C1, H3-3B, HACD3, HDAC2, HDAC8, HDGF,
HDLBP, HELLS, HIBADH, HIP1, HIPK2, HIVEP1, HMGN1, HNRNPA1, HNRNPAB, HNRNPR, HOMER2, HRNR, HSP90AA1, HSP90AB1, HSP90B1, HSPA8, HSPB1, HSPD1, IER3, IFI6, IGFBP5, IGSF1, IL13RA1, ILF3, IMMP2L,
INF2, INO80, INPP4B, INSR, INTS1, IP6K2, IQGAP1, IRS1, ITPR2, ITPRID2, JMY, JPT2, KAZN, KDELR1, KDELR2, KIAA0319L, KIF16B, KMT2A, KMT2E, KRT18, KRT19, KRT8, KRTAP11-1, KTN1, LARP1,
LCOR, LDLRAD4, LDOC1, LGALS3, LOC112694756, LRIF1, LRPPRC, LRRC59, LRRC75A, LRRC8A, LRRFIP1, LY6E, MAP2K2, MAPKAP1, MARVELD2, MBTD1, MCC, MCCC2, MED13, MELK, METRN, METTL16, MIA2, MICU2, MLEC,
MLPH, MNAT1, MPRIP, MRPL13, MSI2, MTDH, MTHFD1L, MTSS1, MYBL2, MYCBP2, MYO5C, MYO9A, MYOF, NAA50, NACA, NAV1, NBPF11, NCKAP5, NCOA4, NEBL, NELFCD, NFIB, NHERF1, NHS, NIPBL,
NKTR, NLN, NPM1, NR2C1, NSD1, NSMCE1, NSMCE2, NUCB1, NUMB, NUP107, NUP153, NUP210, NUP214, OSBPL9, PABPC1, PALLD, PANK3, PAXBP1, PCED1B, PCM1, PCYOX1, PDAP1, PEAK1, PFKP, PFN1,
PHACTR2, PICALM, PIK3C2A, PIP5K1A, PLK2, PLOD2, POLA2, POLG2, POTEF, PPHLN1, PPM1A, PPP1R13B, PPP1R15B, PPP2R2C, PPP2R5E, PPP3CA, PRDX2, PRKCA, PRKDC, PROC, PRPF38B, PRR11, PRRC2C, PRSS23, PSME4,
PSMG2, PTK2, PTMA, PTP4A2, PTPN4, PTPRE, PTPRG, PTRH2, PTTG1IP, PWWP2A, QRICH1, RAB6A, RABL3, RACK1, RAD21, RAP1GAP2, RAP2C, RASGRP1, RBL1, RBM17, RBM3, RBM47, RBMS1, RBMX, RBPJ,
RCC2, RCL1, REST, RGS12, ROCK1, RORA, RPL13A, RPL15, RPL3, RPL37A, RPL38, RPS16, RPS17, RPS18, RPS2, RPS20, RPS23, RPS24, RPS7, RPS8, RRM2, SAMD1, SASH1, SBF2, SBNO1,
SCD, SDK1, SEC16A, SEC63, SEMA4D, SERBP1, SERINC5, SERPINA2, SERPINA3, SETD2, SETD5, SF3B1, SFMBT2, SGCG, SH3BP5, SH3D19, SIL1, SIN3A, SLC19A1, SLC25A24, SLC25A25, SLC25A5, SLC35D1, SLC37A1, SLC38A1,
SLC39A6, SLC9A7, SLCO3A1, SMIM14, SMYD3, SNF8, SNRNP200, SNX27, SNX29, SOX4, SPRED2, SPTBN2, SQLE, SREBF2, SRRM2, SRSF7, SSBP3, SSR2, SSR4, STAT1, STAU1, STC1, STMN3, STX8, SUMF1,
SURF4, SYK, SYNPO2, SYT12, SYTL2, TADA3, TAF15, TAF4, TASP1, TATDN1, TBC1D5, TCEA1, TCF25, TEX14, TFF1, TGOLN2, THADA, THUMPD1, TK1, TLK1, TM7SF2, TMBIM6, TMEM131, TMEM150C, TMF1,
TMSB10, TNRC6C, TOP3A, TPD52, TPR, TRAPPC10, TRERF1, TRIP11, TRIQK, TRPM7, TSPAN14, TTC3, TUBB, TUG1, TULP4, TXNRD1, UBA52, UBE2E2, UBE4B, UBL3, UBL4A, UBXN4, UGCG, UQCRH, USP13,
USP7, VGLL4, VIRMA, VKORC1, VPS13B, WDHD1, WDR44, WDR59, WSB1, XBP1, XRCC4, XRCC5, XRN1, YIPF4, YME1L1, ZBTB1, ZC3H13, ZC3H7A, ZCCHC7, ZKSCAN1, ZMYND8, ZNF362, ZNRF1, ZZZ3

Down-regulated or lower (498):
PSPC1, PPP1R21, TBK1, ERCC1, NUDT19, PBX3, CD47, SYNE2, ATXN7L1, THSD4, GON4L, MPP7, NOSIP, SRSF4, CDYL, ATXN2, NOS1AP, MAML3, CBFA2T2, RAD51C, ZHX3, PKN2, TANC2, HIBCH, CD58,
ANKS1A, LTBP1, VPS13A, COX6C, EIF3B, ENAH, DCAF7, NR4A1, YAP1, POLR2A, ZNF791, SMG7, DIP2B, CCDC125, ZNF512B, SMCHD1, CDC42SE2, SLC19A2, ARB2A, HELZ2, NCOA3, THOC2, PPP4R1, NFAT5, RHPN2,
COPE, UBE2D3, CCSER1, XRN2, CLIC1, COMT, RALGPS2, DNMBP, SIPA1L1, DCPH1, MON2, TMCC1, QKI, SAP30BP, CELF1, TPI1, CHD4, EVL, MAD1L1, SETX, KRCC1, RPS9, MRTFB, TRIM37, ZBTB5,
UBAP2, CASP8AP2, NACC2, IRF3, OGFR, MLXIP, LRP10, PHF3, DHRS7B, SNX14, PKP4, RSU1, TMED10, NPC1, RMND1, RANBP17, HID1, MRPS21, RBL2, PCF11, GPC6, TBC1D16, TRIP12, SREBF1, MAGI3,
RNASE3, PBX1, HELZ, PUM1, UBE2L3, DDB2, TGFB2, RAD51B, RBM26, IQCB1, OFD1, MRPL30, SLTM, HSPH1, MAPKAPK2, STC2, PATJ, SETD1B, SON, RPL36, MPHOSPH8, PDIA3, KAT6A, NECAB1, LARGE1,
FOXK2, PREX1, CORO1B, DYNC1H1, RNF168, ATXN1, ASF1B, TCF7L2, GLI3, DCAF5, LITAF, FBXO11, RASAL2, LMBR1, LYPLA1, GAS2L3, ZNF81, PTEN, BLTP3B, UBC, MEGF9, COG7, DHX40, GATAD2B, INTS2,
WIPF1, DAG1, KMT2C, H2AC6, RPLP0, UBE2H, QPCTL, TTC39B, TOM1, HS6ST1, VMP1, PIK3CB, CLTC, SNX2, FKBP4, GPBP1, KANSL1, BCAS4, DAPK3, SMAD2, CCDC88C, ZDHHC12, MYO1D, SPTSSB, RAB11FIP3,
FMN1, LNX2, SHTN1, ZFHX3, MYH14, DAAM1, ELL2, STARD13, ABAT, ZNF407, CST3, LLGL2, LRIG1, SCD5, STT3B, PTPN14, BMPR1A, BICDL2, EPN2, MAPK1, CAMTA1, APBB2, PHF21A, RPRD2, ARID2,
ESR1, DCTN4, PAWR, PHACTR4, SNX1, SF3B3, CARMIL1, TPM3, TRUB2, RABEP1, ARMH3, MRPS18A, BMPR2, MALRD1, LSG1, ASH1L, SUCLG2, CSRP1, SUSD6, CREBBP, CENPP, SATB2, SWAP70, TNRC18, BSG,
TMEM59, MDM2, PTGES2, TPM4, N4BP2L2, REV3L, PHC3, CFH, RCOR1, ZFAND3, ZNF609, NBPF1, NDUFA1, TLE1, MYO9B, CCDC170, B4GALT1, PPIB, EIF4A1, BCL2L1, WWOX, CENPF, FANCC, RPLP1, TBCE,
PPP6R3, MEIS2, PPP2R2A, NR2F2, IDUA, EPB41L2, NPLOC4, TCF12, MACF1, NCAM2, TPT1, TRIM27, TRA2A, ADGRV1, COX8A, SRGAP2, UBE2D2, ACTR3, RPS11, CUX1, OGDH, TMOD3, TBC1D23, ZNF217, MYL6,
CD81, TNRC6A, VPS13D, GFPT1, RALGAPA1, MAST4, AK1, KCNK6, SLC9A1, CEP128, GOLGA8B, DCDC2, ADCY1, AKAP10, FREM2, CTTN, ERBB4, BDP1, FZR1, PDS5B, MARK4, DSTN, POLR1B, LMNA, RANBP9,
YWHAB, ABCC5, ESPN, NRIP1, CADPS2, FBP1, HIF1A, PBRM1, NECTIN2, GATA3, GFRA1, AFTPH, ADGRL1, YWHAZ, IFNAR1, TSC22D1, KLHDC4, APPBP2, ACIN1, BMAL2, CNKSR3, AP1G2, RTN3, TM9SF3, NAP1L1,
NRCAM, ANAPC1, GAPVD1, CD151, RABGAP1, PLXNA4, RBPMS, HACD2, SULF2, MTMR3, PLCB1, RFX7, NUP210L, MCM7, SLC25A2, MAGT1, LRP1B, STAG2, RRBP1, ADAMTS19, SLC25A36, GSK3B, YWHAE, UGDH, PCNX4,
AGAP3, CAPN7, MAN1A1, MARK3, CASP2, RERE, EEA1, MYO1E, BAZ2A, KAT6B, ZMYM4, CSNK1G1, ESRP1, GAN, KLHDC2, NR6A1, PCSK1N, USP3, PIGL, VPS8, CLIC4, GATAD1, FBXL18, ACSL3, RHOC,
EIF3H, GLCE, WDR1, ASPM, BTBD7, ETF1, DCAF10, TMEM64, CSTPP1, IMMT, KDM5B, SLX4IP, EZR, LPP, BCL2, ESF1, DTNBP1, DDX56, SEPTIN9, RAB2A, TMPRSS4, BRIP1, FRYL, RYBP, UBR3,
ACTN4, UVRAG, ESCO1, IRF2BPL, NRG3, WWC1, HMCN1, SHROOM2, RDH11, CAMK1D, DDX17, PSMB1, HM13, ZMYM2, SKIC3, SEMA3C, RABEP2, ARHGAP5, TBC1D9, ADCY9, PDS5A, LURAP1L, TMED3, GNGT1, SHOC2,
DNPEP, NPEPPS, PPM1D, SLC24A3, NT5C2, SORT1, ATG4B, UBE2B, GALNT11, ANKS1B, WNK1, HCFC1, SCUBE2, USP32, KATNIP, CA12, SRGAP1, RBFOX2, PXMP2, PHAX, RTF2, LRBA, LONP2, SPAG1, RGS6,
SLC33A1, STRN3, VCL, CTNND2, YAF2, ATP6AP1, CPSF3, PARD6B, KYNU, SMARCA2, CABIN1, RPS28, NCOR2, SYT1, PITPNB, KDM2A, GSE1, SMARCA4, TENM3, SMURF2, LIN54, ATP1A4, RGS3, RSF1, SSX2IP,
ATOX1, AURKA, GRHL2, RANGAP1, WBP1L, BID, MYO16, PIGU, PLXDC2, TPD52L1, H2BC5, CHURC1, GTF3C2, GPSM2, ARFGEF1, PHIP, GPR137C, MAP3K2, RAB31, ZRANB3, DHX15, SRPK2, WAC

Gene list: MCF7 MEPREDNISONE 10UM 24H
